Organism: Homo sapiens
Source: Enrichr library LINCS L1000 Chem Pert
Set type: genes differentially expressed after treatment with a drug or compound
Resource: https://clue.io/

Up-regulated or higher (163):
ERBB4, SPON2, ITM2B, EFNA1, JUP, TRIM22, CFB, FCGBP, ANXA4, CRYAB, SCGB1D2, MATN2, CSF1R, OBSL1, SLC35E3, PPL, SSPN, C1RL, TOX, PGGHG, IFITM1, SULT1A2, RBP1, KRT15, STON1,
GJA1, CES2, ADCY9, ALDH3A2, TNNC1, SCRG1, C1S, LY96, TM7SF2, PLAAT3, SELENBP1, PLXNB2, FEZ1, LXN, CLU, METRN, PIK3R1, RGS1, TRIM2, CAPN1, ACKR3, GBP2, IFITM2, GPC1, PRUNE2,
ASS1, SERPINF1, IFI6, LMBRD1, AQP1, NRCAM, PLAAT4, CDKN1C, NOL3, PTN, C1R, PHYH, MEF2C, TMT1A, YPEL5, SOX4, TMOD1, MAF, DDX60, MUC1, ZNF91, QPRT, RBKS, H2BC5, HCFC1R1,
CTSA, SPATA20, MTSS1, VAMP1, EPHX1, ATP1A2, NFKBIA, TFPI, CD74, TTC39A, H2AC6, NEAT1, KRT19, HMGCR, POLI, DDR1, KIZ, NSG1, NUPR1, ST6GALNAC2, SH3BGRL, MN1, TAGLN, TMEM35A, CCN3,
PDGFD, MVP, GPM6B, BST2, GSN, OLFM4, WBP1L, C3, ADIRF, VCAN, ATF3, LOX, SULT1A1, CX3CR1, ALDH6A1, DBI, SERINC5, H1-2, IGFBP5, LAPTM4A, PROM1, IDUA, HLA-E, STK38, SLC6A8,
RETREG1, RARRES2, ORAI3, ALDH2, CFD, ANXA9, MAGED2, DNAJB2, VTCN1, OPTN, IDH1, COL18A1, OSBPL9, BCL6, SLC67A1, AGT, COL11A1, DECR1, SLPI, TNFSF10, TNNT1, PYCARD, REEP1, GLUL, JUN,
ABLIM1, NCAM1, GSTM3, SOX2, SCGB2A1, ISG15, TYROBP, NFIL3, SELENOP, CITED2, IRF9, PBXIP1, NEU1

Down-regulated or lower (154):
ACOT7, ACTN1, AGTR1, ALDH1A3, AMD1, ANP32E, ASF1B, AURKA, AURKB, BIRC5, BRCA1, CCL19, CCNA2, CCND1, CD24, CDC20, CDC25A, CDC45, CDC6, CDCA4, CDK1, CDKN3, CEACAM1, CEMIP2, CENPA,
CENPF, CENPN, CEP55, CHORDC1, CIT, CKS1B, CKS2, COL4A2, CSE1L, CST1, CXCL1, CYCS, DBF4, DCBLD2, DKK1, DLGAP5, DTL, DUSP4, DUSP6, ECT2, EFHD2, EIF4E, EIF4EBP1, EPHA2, ESPL1,
ETV1, ETV4, ETV5, EXO1, FABP5, FCN1, FEN1, FOSL1, FOXM1, GAL, GDF15, GINS2, GPRC5A, GTSE1, HBEGF, HJURP, HMGA1, HMGA2, HMGB2, HNRNPAB, HSPA8, HSPH1, IER3, IGFBP3, IGHM,
ITGA6, ITGB5, KIF14, KIF18B, KIF20A, KRT18, LIF, LIG1, LMNB2, MAD2L1, MAFF, MCM10, MCM2, MCM3, MCM4, MCM7, MCUR1, MELK, MGLL, MKI67, MLLT11, MTHFD2, MYBL2, MYO10, NCAPG,
NEIL3, NET1, NFATC3, NME1, NOP16, NT5E, PAICS, PBK, PCLAF, PFKP, PGC, PHLDA1, PHLDA2, PNP, PPARG, PRC1, RAD51, RFC2, RFWD3, RRM2, SFRP1, SHCBP1, SLC20A1, SLC43A3, SNRPB,
SPRY2, SPRY4, SPTAN1, SRSF3, SRSF7, STK17A, STX1A, SUV39H1, TACC3, TCL1A, TLR4, TM4SF1, TMPO, TOP2A, TPX2, TRBC1, TRIP13, TSPAN8, TSPYL5, TTK, TXN, TYMS, UAP1, UBE2C, UBE2S,
UCK2, YKT6, YRDC, ZWINT

Gene list: LJP005 A375 24H-trametinib-10
